Fumaric acid_H4
Homo sapiens, Harmonizome dataset Tahoe Therapeutics Tahoe 100M Perturbation Atlas

Fumaric acid perturbation in H4 cell line (Tahoe Therapeutics)

Set type: drug perturbation
Association: gene-drug perturbation associations by differential expression of gene following drug perturbation
Measurement: gene expression by RNA-seq

Increased expression (100):
COL6A3, VIM, LOC112694756, HLA-B, FAM13A, SMAD3, HIPK2, EEF2, TMSB10, SLC2A1, HSP90AB1, RPL4, PLEC, DGKD, EIF1, HLA-A, RPL37A, PTMA, TPM4, MYH9, SHB, NDRG1, GNPDA1, ANTXR2, APP,
HLA-C, AKAP12, BHLHE40, DDIT4, EIF4H, BACE2, HNRNPH1, KDM3A, YWHAG, HNRNPA1, ZNF841, RPL23, TMSB4X, MARCHF6, RPL3, UBE2O, ITGA5, TNRC18, FLNA, MAD1L1, JUN, SLC1A5, SLC6A6, WDR45B, CCDC9,
SUPT5H, NAV2, CD59, TPT1, RPL35A, YWHAE, MDM2, NPAS2, LENG8, JARID2, MAP4K4, YBX1, FTH1, ANKRD11, HMGB2, GPR107, HOOK2, RLIM, ARHGAP22, RAD21, PGK1, TNIP1, TP53BP1, DIDO1, CELF1,
COL6A2, MKI67, KPNB1, NAV1, B2M, ENO1, RPL37, RNF216, RAI1, RASA3, COPG1, TMEM41B, NONO, CEMIP, TUBB, CYP1B1, SEMA4B, RACK1, SFPQ, NIBAN2, MACF1, FAM219A, PPP2R1A, GOLGA3, MATR3

Decreased expression (100):
- GAPDH (glyceraldehyde-3-phosphate dehydrogenase)
- ZC3HAV1 (zinc finger CCCH-type containing, antiviral 1)
- DST (dystonin)
- PDE4D (phosphodiesterase 4D)
- EGFR (epidermal growth factor receptor)
- FTL (ferritin light chain)
- LOX (lysyl oxidase)
- IGFBP3 (insulin like growth factor binding protein 3)
- KYNU (kynureninase)
- GBE1 (1,4-alpha-glucan branching enzyme 1)
- SDK1 (sidekick cell adhesion molecule 1)
- CD44 (CD44 molecule (IN blood group))
- GRB10 (growth factor receptor bound protein 10)
- ASPH (aspartate beta-hydroxylase)
- PLOD2 (procollagen-lysine,2-oxoglutarate 5-dioxygenase 2)
- CANX (calnexin)
- FN1 (fibronectin 1)
- FNDC3B (fibronectin type III domain containing 3B)
- SEMA5A (semaphorin 5A)
- ZSWIM6 (zinc finger SWIM-type containing 6)
- SEMA3A (semaphorin 3A)
- INTS6 (integrator complex subunit 6)
- GOLGB1 (golgin B1)
- ITGA2 (integrin subunit alpha 2)
- PDLIM5 (PDZ and LIM domain 5)
- IMMP2L (inner mitochondrial membrane peptidase subunit 2)
- VCL (vinculin)
- STK17A (serine/threonine kinase 17a)
- TGFBI (transforming growth factor beta induced)
- TENM3 (teneurin transmembrane protein 3)
- GFPT1 (glutamine--fructose-6-phosphate transaminase 1)
- RBMS3 (RNA binding motif single stranded interacting protein 3)
- ZBTB20 (zinc finger and BTB domain containing 20)
- MAP4 (microtubule associated protein 4)
- CDK13 (cyclin dependent kinase 13)
- IARS1 (isoleucyl-tRNA synthetase 1)
- FER (FER tyrosine kinase)
- SLC7A11 (solute carrier family 7 member 11)
- FBXL17 (F-box and leucine rich repeat protein 17)
- PALLD (palladin, cytoskeletal associated protein)
- PRELID2 (PRELI domain containing 2)
- COPB1 (coat protein complex I subunit beta 1)
- VMP1 (vacuole membrane protein 1)
- NALF1 (NALCN channel auxiliary factor 1)
- MBNL1 (muscleblind like splicing regulator 1)
- MAP1B (microtubule associated protein 1B)
- MYCBP2 (MYC binding protein 2)
- PDIA3 (protein disulfide isomerase family A member 3)
- ZCCHC7 (zinc finger CCHC-type containing 7)
- CD55 (CD55 molecule (Cromer blood group))
- AP3B1 (adaptor related protein complex 3 subunit beta 1)
- BRIP1 (BRCA1 interacting DNA helicase 1)
- KCNQ5 (potassium voltage-gated channel subfamily Q member 5)
- NAMPT (nicotinamide phosphoribosyltransferase)
- CDH12 (cadherin 12)
- GLCCI1 (glucocorticoid induced 1)
- PHF3 (PHD finger protein 3)
- ASCC3 (activating signal cointegrator 1 complex subunit 3)
- SEC24A (SEC24 homolog A, COPII component)
- NEDD4 (NEDD4 E3 ubiquitin protein ligase)
- TXNIP (thioredoxin interacting protein)
- NUCKS1 (nuclear casein kinase and cyclin dependent kinase substrate 1)
- GLS2 (glutaminase 2)
- MT2A (metallothionein 2A)
- EHBP1 (EH domain binding protein 1)
- MBD5 (methyl-CpG binding domain protein 5)
- PTPRD (protein tyrosine phosphatase receptor type D)
- DDX60 (DExD/H-box helicase 60)
- HYCC1 (hyccin PI4KA lipid kinase complex subunit 1)
- NABP1 (nucleic acid binding protein 1)
- OSMR (oncostatin M receptor)
- KTN1 (kinectin 1)
- TAS2R14 (taste 2 receptor member 14)
- HERC4 (HECT and RLD domain containing E3 ubiquitin protein ligase 4)
- TRPC1 (transient receptor potential cation channel subfamily C member 1)
- FBXO11 (F-box protein 11)
- NAV3 (neuron navigator 3)
- PSD3 (pleckstrin and Sec7 domain containing 3)
- EIF4G2 (eukaryotic translation initiation factor 4 gamma 2)
- COMMD10 (COMM domain containing 10)
- IL6ST (interleukin 6 cytokine family signal transducer)
- RAB1A (RAB1A, member RAS oncogene family)
- SEL1L (SEL1L adaptor subunit of SYVN1 ubiquitin ligase)
- ALCAM (activated leukocyte cell adhesion molecule)
- WASF2 (WASP family member 2)
- TENT5A (terminal nucleotidyltransferase 5A)
- USP34 (ubiquitin specific peptidase 34)
- HDAC9 (histone deacetylase 9)
- VPS13B (vacuolar protein sorting 13 homolog B)
- PHF14 (PHD finger protein 14)
- KCTD16 (potassium channel tetramerization domain containing 16)
- SEC22A (SEC22 homolog A, vesicle trafficking protein)
- PTCHD4 (patched domain containing 4)
- SLC33A1 (solute carrier family 33 member 1)
- SPAG9 (sperm associated antigen 9)
- TTC3 (tetratricopeptide repeat domain 3)
- SEC31A (SEC31 homolog A, COPII component)
- FNDC3A (fibronectin type III domain containing 3A)
- DIAPH3 (diaphanous related formin 3)
- P4HB (prolyl 4-hydroxylase subunit beta)
